Gene list: BRD-K21680192_mitoxantrone_HA1E_24_h_1.11_um
Species: Homo sapiens
Database: Harmonizome dataset LINCS L1000 CMAP Signatures of Differentially Expressed Genes for Small Molecules
Set type: small molecule perturbation
Association: gene-small molecule associations by differential expression of gene following small molecule perturbation
Measurement: gene expression by L1000 assay

Increased expression (250):
1060P11.3, A2M, ABCA1, ABCB6, ABCG1, ABHD4, ACSL5, ACTA2, ADAMDEC1, ADH1B, AKAP8L, ALDH3A2, ANGPTL2, ANKRA2, APLP2, APOC1, AQP3, AREG, ATF3, BAMBI, BCL11A, BCL6, BHLHE41, BLCAP, BLNK,
BTG2, BTG3, C6orf62, CAB39, CAMK2N1, CBR3, CCL18, CCL4, CCND2, CCND3, CD36, CD44, CD55, CD9, CDC50B, CDKN1A, CEACAM6, CEBPB, CELF2, CES1, CES2, CFB, CLCA2, CLEC2B, CLU,
COL3A1, COL4A6, CPE, CRABP1, CRYBG1, CSRNP2, CSTA, CTSK, CXADR, CXCL10, CXCL11, CXCL13, CXCL9, CXCR4, CYB561, DACH1, DCLK1, DDB2, DDR1, DDX3Y, DGKA, DSP, DST, DTX4, DUSP14,
DUSP4, DUSP6, DYRK3, EGR2, EIF1AY, ENPP2, EPAS1, EPS8, ETS2, ETV5, FABP4, FAS, FBP1, FDXR, FOXO4, FXYD3, GABRE, GADD45A, GALE, GDF15, GEM, GLUL, GM2A, GPC1, GPR37,
GSDMB, GSTT1, H2AC6, H2BC12, H2BC12L, H2BC21, H2BC5, HCAR3, HECA, HES1, HLA-A, HLA-B, HLA-C, HLA-DQA1, HLA-DQB1, HLA-F, HLA-G, HNMT, HOXD1, HSD11B1, HSD17B6, HSP90B1, IER5, IFI27, IGF1R,
IGFBP2, IGHM, IL13RA1, IL13RA2, IL1B, INHBB, INPP1, IRF1, IRS2, ISG20, ITGB4, JAG1, KCNJ2, KDM5D, KLF4, KLF5, KRT14, KRT17, KRT5, KRT6A, KRT6B, KYNU, LAMP2, LGALS3, LRPAP1,
LYPD3, MAF, MAFF, MAOA, MCOLN1, MDM2, MMP12, MS4A4A, MTSS1, MTUS1, N4BP2L1, NCF2, NDP, NR4A2, NT5E, OSR2, P4HTM, PCDH17, PDE2A, PEG3, PER2, PERP, PHLDA1, PHLDA2, PIK3R3,
PLA2G4A, PLAAT4, PLVAP, PMAIP1, PMP22, POLG2, PPL, PPM1D, PRKAR2B, PRNP, PSD3, PTGER4, PTGS2, PTHLH, PTN, PTPRE, RAD51C, RALGDS, RAP1GAP, RB1CC1, RETREG2, RGS16, RGS5, RSRP1, RUNX3,
S100A8, S100A9, SAT1, SCPEP1, SELENOP, SEPTIN4, SERPINB3, SERPINB5, SESN1, SFN, SLC6A8, SNAI2, SOD2, SOX9, SP110, SPARCL1, SPRY1, SPRY2, ST18, STAT1, STOM, TAP1, TENT5A, TFAP2A, TFAP2B,
TFAP2C, TGFA, TGIF1, THAP10, THBD, TIGAR, TIMP1, TLR4, TMEM158, TOB1, TP53I3, TP63, TRAF3IP2, TRD, TRDV3, TRIM2, TRIM22, TRIM29, TSPYL2, TWIST1, TXNL4B, UBE3B, VSNL1, VWA5A, ZMAT3

Decreased expression (155):
ABCC4, ABCE1, ABL1, AHNAK, AK4, ALCAM, ALDH1A1, AMD1, ANXA1, ANXA6, ANXA7, AP2B1, ATP6V1D, AURKA, BICC1, BIN1, CAPZA2, CCL2, CCNA2, CCNF, CCT6A, CDH2, CENPA, CENPF, CEP170,
CNN3, COL5A1, COL9A3, CSTB, CUX1, CXCL12, CXCL8, CYP1B1, DDHD2, DLC1, DLGAP5, DNM1, ECPAS, EGF, EIF5A, ELAVL1, ENO1, EPHB2, EPRS1, EVL, FABP1, FADS1, FAM171A1, FLNB, FN1,
FSTL1, FXYD2, GATM, GLDC, GLIPR1, GNB1, GRB14, HMGCS1, HNRNPA2B1, HNRNPD, HNRNPDL, HOXA10, IARS2, IL6ST, IMPA2, INSIG1, ITGB1BP1, JCHAIN, KDELR2, KDELR3, KIF23, KLF6, KNG1, LAMB1, LAMC1,
LMNB1, LOX, LRBA, LSM6, LSS, MARCKS, MATN2, MELK, MGLL, MKI67, MOK, MRPL12, NAP1L1, NEK7, NETO2, NME4, NR2F2, PAH, PAICS, PAPOLA, PAX8, PBK, PDLIM2, PDLIM5, PDZK1,
PDZK1IP1, PEBP1, PKIG, PLK1, PODXL, POLE2, PSMG1, PSPH, PUDP, PYCR1, QPRT, RBM3, RBPMS, RDH11, RGS4, RIOX2, RPL22, RTN3, SEPTIN11, SFRP1, SLC3A1, SLC7A1, SLIT2, SMARCC1, SNX6,
SORD, SPON1, SRP72, SRSF3, SUMO3, SYNCRIP, TAF15, TBC1D4, TBL1XR1, TFF1, TFF3, TFPI2, TGFBR2, TGM2, TM9SF3, TNFAIP2, TNFRSF11B, TPM1, TPX2, TRAPPC3, TUBB, U2AF1, UCHL1, UGCG, VCAM1,
VCAN, VCL, XBP1, XIST, XPOT
